# CRCGN010_HEPG2_24H:P10

Organism: Homo sapiens
Source: Harmonizome dataset Carcinogenome Chemical Perturbation Carcinogenicity Signatures
Set type: small molecule perturbation
Association: gene-small molecule perturbation associations by differential expression of gene following small molecule perturbation
Measurement: gene expression by L1000 assay

4,4'-methylene-bis(2-chloro?aniline) 4.85 um perturbation at 24 h in HEPG2 (Carcinogenome)

Increased expression (25):
- P4HTM (prolyl 4-hydroxylase, transmembrane)
- MAP7 (microtubule associated protein 7)
- CYCS (cytochrome c, somatic)
- UBQLN2 (ubiquilin 2)
- ABCC5 (ATP binding cassette subfamily C member 5)
- NOSIP (nitric oxide synthase interacting protein)
- NUDT9 (nudix hydrolase 9)
- MYLK (myosin light chain kinase)
- LOC122526780 (uncharacterized LOC122526780)
- GADD45A (growth arrest and DNA damage inducible alpha)
- RPL39L (ribosomal protein L39 like)
- CXCL2 (C-X-C motif chemokine ligand 2)
- CRTAP (cartilage associated protein)
- HERC6 (HECT and RLD domain containing E3 ubiquitin protein ligase family member 6)
- NUCB2 (nucleobindin 2)
- DNAJC15 (DnaJ heat shock protein family (Hsp40) member C15)
- PPARG (peroxisome proliferator activated receptor gamma)
- SFTPB (surfactant protein B)
- CIAO3 (cytosolic iron-sulfur assembly component 3)
- CCL2 (C-C motif chemokine ligand 2)
- ABCB6 (ATP binding cassette subfamily B member 6 (LAN blood group))
- HERPUD1 (homocysteine inducible ER protein with ubiquitin like domain 1)
- ZFP36 (ZFP36 zinc finger CCCH-type)
- IKBKE (inhibitor of nuclear factor kappa B kinase subunit epsilon)
- PCK2 (phosphoenolpyruvate carboxykinase 2, mitochondrial)

Decreased expression (21):
- ST6GALNAC2 (ST6 N-acetylgalactosaminide alpha-2,6-sialyltransferase 2)
- CCNB2 (cyclin B2)
- CDC20 (cell division cycle 20)
- DNM1L (dynamin 1L)
- IARS2 (isoleucyl-tRNA synthetase 2, mitochondrial)
- HMG20B (high mobility group 20B)
- CCNB1 (cyclin B1)
- CD320 (CD320 molecule)
- ZNF586 (zinc finger protein 586)
- PCNA (proliferating cell nuclear antigen)
- GDF15 (growth differentiation factor 15)
- LDHD (lactate dehydrogenase D)
- HSD17B11 (hydroxysteroid 17-beta dehydrogenase 11)
- RFC2 (replication factor C subunit 2)
- ZMIZ1 (zinc finger MIZ-type containing 1)
- TLR4 (toll like receptor 4)
- GNAS (GNAS complex locus)
- DERA (deoxyribose-phosphate aldolase)
- MAPK13 (mitogen-activated protein kinase 13)
- TRAPPC6A (trafficking protein particle complex subunit 6A)
- PPOX (protoporphyrinogen oxidase)
